Set: Aspirin-500 mg/kg in Corn Oil-Rat-Liver-3d
Species: Rattus norvegicus
Database: Enrichr library DrugMatrix
Set type: genes differentially expressed in rat or human cells and tissues after a compound
Resource: https://ntp.niehs.nih.gov/drugmatrix/

Up-regulated or higher (270):
Hao2, Ccdc47, Inhbe, C4bpa, Tm4sf4, Dennd5a, Coa5, Cyp3a18, Vtn, Cmpk1, Kat2b, Crot, Rps17, Hacl1, Cyb5a, Abcb6, Gda, Nrep, Psma1, Hadhb, Ugdh, Tpcn1, Ube2b, Gnpnat1, Pdia3,
Copz1, Cd302, Pef1, Pigr, Tfrc, Tubb4b, Sult1e1, Smim14, Glod5, Mtch2, Pnrc1, Tmem176a, Immt, Slc39a8, Ddc, Sigmar1, Acox2, Ces1c, Gars1, Apoa2, Ccdc80, SULT1C1, Adi1, Slc27a2, Golga7,
Copa, Cycs, Scp2, Ang, Ssr2, Cyp3a23-3a1, Dstn, Acox1, Gucy1b2, Rraga, Fabp7, Uso1, Nedd4, Thnsl2, G6pc1, Sult1a1, Tnfsf12, Steap3, Zfp36l1, Enpp2, Slc37a4, Nnt, Cela1, Olr59, Tsc22d1,
Pgrmc1, Nipsnap1, Tmed2, Pkig, Acsl4, Gpm6a, Crb3, Gamt, Nipsnap3a, Pfkfb1, Hrg, Rarres2, C1qa, Dmgdh, Abcf2, Tmbim6, Cpeb4, Tmem205, LOC302085, Maob, Fth1, Gstm1, Cyp2c11, Ppp2r1b, Clp1,
Klkb1, Icam1, Kcna2, Sec22b, Ssr3, Cth, Ppif, Comt, Tmt1a, Mrps5, Pck1, Pabir1, Mrpl15, Cyp2c22, Mcee, Sdhb, As3mt, Cib2, Rad23b, Helz2, Serp1, Cisd1, Cxxc5, Mal2, Pah,
Unc5a, Arf5, Ugt2b15, Csrp1, Akr1d1, Slc2a2, Gstt3, Gclc, Lrp1, Ddx6, Hsd17b6, Akr7a3, Dio1, Cd14, Selenbp1, Acadm, Otc, Gdi2, Mgst1, Psmd2, Dpyd, Slc25a3, Mdh2, Slc22a18, Slc40a1,
Adora3, Cyp1a2, Gstp1, Pecr, Dhtkd1, Sumo3, Adam10, Cdc42, C1qbp, Mtarc2, Mst1, Bkgd, Gchfr, Jpt2, Cltc, Agxt2, Slc19a2, Akap4, Cideb, Ndufb11, Pcca, Mpc1, P4hb, Kynu, Rfx7,
Samm50, C13h1orf115, Pgam1, Ldha, Ak3, Proc, Txnip, Baat, Nsmaf, Shfl, Khk, Adipor2, Cldn3, Spcs3, Serpina3n, Adss2, Rdh16, G0s2, Hp, Lman1, Mrpl16, Dnajc3, Cdip1, Echs1, Vps51,
Gsta2, Atp5mc1, Gldc, Gls2, Ndufb10, Banf1, Stmp1, Gsap, F5, Slc10a1, Plg, Slc16a1, Ppp2r5e, Pcbp1, Larp4b, Serpind1, Pdia4, Stac3, Creg1, Uqcrc2, Dars1, Gbe1, Timm23, Prkd3, Abi1,
Cdo1, Oxa1l, Sec11a, HSD3B, Acaa2, Slc38a4, Gc, Insig2, Fmo1, Cpq, Acsl1, Hsd17b12, Rps3a, Egfr, Ahcy, Apoc1, Ctsc, Alb, Abhd14b, Nt5e, Csad, Isca2, Map2k5, Stard7, Prpsap2,
Cops9, Bzw1, Tor1a, Atp5mc3, Htra1, Ephx1, Tram1, Cpb2, Sft2d2, Pnp, Serpina3m, Cyp2a2, Crat, Selenop, Mrps7, LOC685548, Tat, Prdx1, Ldhal1, Srsf5

Down-regulated or lower (330):
Abhd2, Acaa1b, Acadl, Acads, Acss2, Acy1, Adh1c, Adtrp, Aif1, Akap17a, Akr1a1, Akr1c14, Alad, Alcam, Amacr, Amfr, Anapc11, Ankrd13c, Apcs, Apoa1, Apoa5, Apoe, Arg1, Arhgef3, Arhgef7,
Asgr1, Asgr2, Aspg, Atf3, Atg101, Atp5f1a, Atp5f1c, Atp5mf, Atp5pb, Atp5po, Atp6v0b, Atp6v1c1, Avpr1a, Azgp1, Bag3, Bola1, Btf3, Btg2, C1qb, C1qc, C3, C4bpb, C5l1, C9, Ca3,
Calm2, Camk1, Canx, Carhsp1, Cavin3, Ccdc126, Ccl6, Cd36, Cd74, Cdc50a, CES5, Cfap20, Churc1, Clta, Commd9, Cope, Cops4, Cox7b, Cp, Cpa1, Ctsl, Cxcl12, Cyp2c6, Cyp2e1, Cyp51,
Cyp7a1, Ddhd1, Ddx27, Dgat2, Dnajc15, Dnpep, Dpp4, Dpys, Eci3, Eef1b2, Eef2, Ehhadh, Eif3g, Eif3h, Emc3, Etfb, F10, Fabp1, Fads1, Fads2, Fahd2a, Fam89b, Fasn, Fbp1, Fbxw5,
Fcgrt, Fcna, Fetub, Fmo5, Ftcd, Gadd45a, Gck, Gdf15, Gk, Glmp, Glod4, Glul, Gne, Grhpr, Grpel1, Gsta3, Gusb, Haao, Hacd2, Hadh, Hal, Hexa, Hmg20b, Hmgb1, Hmgcr,
Hmgcs1, Hmgn1, Hpn, Hsd17b2, Hspa8, Hspe1, Iah1, Ibsp, Id2, Ier2, Ifrd1, Igfbp2, Il33, Inpp5b, Itih3, Itih4, Itpa, L3hypdh, Laptm4b, Lcat, Lhpp, Lipc, Lmbrd1, LOC120101643, Ltap1,
Luc7l2, Macrod1, Mat1a, Mfsd2a, Mgmt, Mlycd, Mpnd, Mrpl28, Mrpl41, Mrpl9, Mrps12, Mrps16, Mrps24, Mrps35, Msmo1, Mtarc1, Mtx2, Mvd, Mvk, Nae1, Napa, Naxd, Ndufa3, Ndufa5, Ndufaf8,
Ndufb5, Ndufb7, Ndufb8, Ndufv2, Ninj1, Nit1, Nlgn2, Nme1, Nme2, Nme3, Nop53, Notch2, Npc2, Nsdhl, Nudt21, Nudt4, Nupr1, Orm1, Os9, Osbpl9, Osgin1, Pacc1, Pccb, Pdcd2, Pdcd6ip,
Pemt, Pfdn5, Pgap6, Pgcka1, Phb2, Pklr, Plaat3, Plin3, Plpp3, Pmpca, Pmvk, Polg2, Pon1, Ppp1ca, Prlr, Prodh2, Psma5, Psma6, Psmb10, Psmb3, Psmb4, Psmb7, Psmc1, Psmc2, Psme1,
Psme2, Psmg1, Pts, Pxmp2, Pyroxd2, Rab17, Rab29, Rack1, Ran, Rbbp7, Rbis, Rbm8a, Rbp1, Rdh11, Retsat, RGD1309362, RGD1561181, RGD1564906, RGD1565157, Rnase4, Rnaset2, Rnf130, Rpl10, Rpl10a, Rpl12,
Rpl23, Rpl32, Rpl35a, Rpl39, Rps10, Rps11, Rps15, Rps19, Rps20, Rps5, Rps6, Rps7-ps20, Rps8, Rpsa, RT1-Da, S100a16, Sar1b, Sarnp, Sc5d, Sdf4, Selenoh, Selenow, Serpina10, Serpina3c, Serping1,
Sert1, Shmt2, Slc22a7, Slc25a20, Slc25a25, Slc25a30, Slc35b3, Slco2b1, Smad5, Snrnp25, Snrpel1, Sod1, Son, Sparc, Spp2, Srd5a1, Srrm2, Srsf11, St3gal6, Stap2, Stard10, Sub1, Sult2a1, Swi5, Tacr1,
Tars1, Tbca, Timm10, Timm8a1, Tmem11, Tmem135, Tmem14c, Tmem256, Tpsb2, Tpt1, Txn1, Tyrobp, Ube2g2, Ube2l6, Upb1, Uqcrh, Urah, Urod, Use1, Usp14, Vdac3, Vegfa, Vkorc1, Vrk3, Washc3,
Wbp1l, Wbp2, Xylb, Yars1, Zfand6
